Screen: Cell-essential genes in HCC1359
Species: Homo sapiens
Database: BioGRID ORCS
Description: To identify gene hits at an FDR < 0.05, ORCS estimated FDRs for the CERES Avana dataset using customized gold-standard positive and negative sets of genes. The custom positive set included genes essential in at least 90% of cell lines in both the CERES Avana dataset (PMID:29083409) and the 10 lines included in Bertomeu et al. (PMID:29038160). The custom negative set included genes essential in zero cell lines from one of the two datasets and in <=10% of the other dataset.
Cells: HCC1359 (Lung Cancer Cell Line)
Setup: Timecourse, 21 Days
Phenotype: cell proliferation
Library: Avana (CRISPRn, knockout, Cas9)
Format: Pool, negative selection
Genes scored: 17670
Analysis: CERES
Hit criterion: Score.2 (FDR) < 0.05
Study: Meyers RM (2017), PMID 29083409

Hits (1755):
RAN, SNRNP200, POLR2L, SMU1, WEE1, RPL37, PHF5A, PSMB3, TXNL4A, TUBB, PSMA6, SNRPD1, SNRPF, PSMD7, SARS1, GINS2, DBR1, EIF2S1, CDC16, CHEK1, PPP2R1A, POLR3A, PSMD14, POLR1C, CDK1,
PSMA1, ANKLE2, POLR3B, PSMB5, CHAF1B, HNRNPK, NEDD1, PSMA2, CCT3, DPAGT1, KPNB1, YARS1, RPL12, CDC45, CDC123, PSMA3, FAU, RPL23, RPS11, PPWD1, FARSB, NARS1, SF3A1, DONSON, LSM2,
PAFAH1B1, CDK7, SNRPB, KIF11, UTP4, PRPF19, RUVBL1, SF1, TARS1, RRM1, ANAPC11, POLR2I, ALDOA, ETF1, NIP7, PSMA5, DYNLRB1, RPL4, RRM2, INTS11, RNGTT, CLNS1A, POLR3H, XAB2, NUDT21,
CDC5L, RPS9, TOP2A, PRPF31, BUB3, RFC2, RPL18, MYC, ACTR1A, SNRNP25, SRSF3, GINS1, ESPL1, LYRM4, RPS13, NEDD8, ALG11, BUD31, SNRPD2, THAP1, SRSF2, DNAJC17, POLD3, INTS9, PRPF38A,
RBM22, VCP, ATP2A2, NAA50, RABGGTB, XPO1, PLK1, HSPA9, UTP15, RSL24D1, TXN, PRELID1, POLR2E, PSMB6, CDC23, PFDN2, COPB2, TBCB, ACTL6A, PSMA4, SNU13, POLR2A, RFC3, PSMB4, PRPF8,
COPB1, SSU72, RUVBL2, SNRPA1, SS18L2, UBL5, RPS16, TBC1D3C, POLR2J, ZMAT2, WDR43, AARS1, TRMT112, COPA, SNRPE, NCBP2, DDB1, CDC27, ECD, MDN1, POLR3K, TIMELESS, ATP6V0C, ZPR1, KIF18A,
HAUS1, SDE2, PCNA, NFS1, SBDS, SEC13, SMC2, MMS22L, PSMD11, SRP54, RPL11, EIF3CL, CIAO3, SF3B3, RPS6, FBL, RPL9, DHX37, ARL2, CHMP2A, EIF3A, RPL7, RPS15A, BRF2, DUT,
MAK16, CHMP6, CRCP, SF3B4, EXOSC8, PRC1, RACK1, CSE1L, NCAPD3, LSM8, TRNT1, SF3A2, TRAPPC3, TTC27, HYOU1, ANAPC4, DDX55, SPC24, MTREX, GUK1, RCC1, SAE1, EEF2, PUF60, KARS1,
CCT4, TIMM10, BUB1B, RPL5, PMPCA, RPL14, U2AF1, PPP1R12A, COPS5, CNOT3, ISCU, RPS20, RPLP0, RRP12, GEMIN5, CTCF, XRCC6, EIF4A3, TSR1, TUT1, PPP2CA, SUPT6H, CPSF4, AIRIM, CCT2,
POP5, ORC6, RBM8A, PDRG1, RPL17, GPN1, CCNA2, VPS25, DDX49, WDR82, SNRPG, U2AF2, LUC7L3, IARS1, RPA1, TRRAP, RPS19, LSM7, SOD1, CDK9, POLE, RACGAP1, CKAP5, RPS29, POLR1A,
RABGGTA, COPG1, DDX10, DHDDS, TANGO6, PSMA7, LTO1, MCM5, RPL18A, SYS1, SMC4, RPL24, HAUS5, DTL, GGPS1, CHMP4B, CDC7, CFAP298, CDIPT, NHLRC2, RSL1D1, YJU2, MCM2, LRR1, CDC20,
ATP6V1B2, SNW1, USP5, COPS6, DDX41, GAPDH, CENPW, MTBP, SFPQ, CARS1, ANAPC2, TONSL, NCAPG2, INTS3, RPL19, NCAPG, RPL10A, SON, ARCN1, SLU7, DDX54, ISY1, BANF1, DYNC1I2, NUP133,
CIAO1, PSMB7, NUTF2, RPL27, COPZ1, AURKA, MARS1, POLR2B, DDX47, PRMT5, PRKRA, RPL3, POLE2, RPL31, SPOUT1, SEC61A1, TUBA1C, CDC42, URB1, ATP6V1A, SSRP1, HNRNPH1, EIF1AD, SMN2, PRPF6,
DDX56, ZNHIT2, WDR77, POLR2C, POLR2K, PWP2, SART3, TUBGCP2, SMC3, NOP58, TOP1, PELP1, WDR18, CWC22, NELFB, AURKB, NUP93, CDCA8, SMG1, BUD23, DHX8, TCP1, SBNO1, CLP1, RPLP2,
PDCD11, NOL9, RPS24, POLD1, TPX2, HSPE1, NAE1, PSMG4, UTP20, PSMD3, SRSF7, PRIM1, MVK, POLR2D, GPN2, RNPC3, HSPA5, BORA, SF3B2, AQR, UBA2, LSM6, RPS27A, POLR3F, GINS4,
CCT8, PCF11, RPS25, PSMC3, MED11, NACA, RPL32, RAD51, NCBP1, LSM3, SLC39A7, ECT2, GTF2B, RPP21, UBE2I, MCM7, SF3A3, CDT1, NSF, SNRNP70, RBBP8, ERH, UBE2N, QARS1, DHX15,
PSMD6, SF3B5, CHAF1A, CENPN, CDC37, SNRPD3, TAF6, ZNF830, RPA3, INTS4, CHMP3, TOMM22, NCAPH2, CENPK, NIFK, NDC80, WDR55, NUP85, RPL7A, DDX23, NOP56, CDC6, INTS5, METTL16, UBR4,
MTOR, HEATR1, NMD3, RPS28, PRPF38B, DYNC1H1, RPS17, TAF1C, GRB2, DAD1, CNIH4, NOC3L, WDR74, ABCE1, EIF5, PRMT1, SRP14, PCBP1, MED8, TRAPPC1, GPN3, OSGEP, PSMD13, ALG2, GTF3A,
POLR1B, POLR3E, SNRNP27, ATP6V1F, TRAPPC4, RAD21, ZBTB35, DCTN6, MED30, HARS1, SNRPC, SYMPK, PSMD4, ZBTB11, CDCA5, NOP2, ANAPC1, SF3B1, CUL1, EEF1A1, HMGCS1, USP36, UFD1, RPL23A, VMP1,
KIF23, WARS1, TTI1, MCM4, SUPT5H, WDHD1, SNAPC5, EIF2B3, WDR12, EXOSC6, KRR1, NOL10, AHCTF1, GTPBP4, FERMT2, NLE1, SAP30BP, NAPA, IMP3, TBCA, RPL27A, FCF1, GTF2A2, RPP30, NUF2,
ITGAV, EIF3B, RPL8, NUP205, CPSF1, WDR75, VARS1, BRIX1, RBBP6, EIF2B1, EIF3I, URI1, GEMIN6, ANAPC15, NUS1, PAK1IP1, PSMB2, RPAP1, ALG1, UBA3, ATP6V0B, PMPCB, THOC7, GGTLC2, SNAPC3,
DCTN5, NPLOC4, RPAIN, IMP4, EIF2B2, MFAP1, ARIH1, SNRNP35, TRIAP1, SRBD1, TOMM40, RPS23, PPP4C, PYROXD1, POLA2, INCENP, RPS14, GINS3, GTF2E1, RPL35, SEH1L, CIAPIN1, SGO1, EIF4A1, FOXD4,
BYSL, HNRNPC, ZNF207, XRN2, NXF1, RBM25, NSA2, RPS8, PAM16, RBM19, PAXBP1, PES1, COPS4, CRNKL1, DCTN2, RFT1, RFC5, EPRS1, MCM6, RPL26, HINFP, RMP64, PSMC5, RPS18, JAZF1,
SRP72, TBC1D3H, PHB2, BIRC5, CTDP1, NUP160, ATP6V1G1, EIF3D, INTS1, RPS3, PCBP2, MED4, EIF3G, CPSF3, SAP18, CIAO2B, NUP214, CCND1, RBM39, TUBG1, UBTF, CDC73, RPP40, SRSF11, MAD2L1,
SNAPC2, GSPT1, WBP11, PRPF4, TUBGCP4, NOC4L, SNAPC1, TUBGCP3, FGFR1, PSMD2, ATR, SMG6, RAE1, NAA15, TTK, ASPM, RRN3, TRAPPC8, RPN1, PELO, PLRG1, UQCRH, PKMYT1, ARMC7, DDX19A,
CAPZB, NDOR1, TMA16, SPRTN, EXOSC5, TBCD, MASTL, TICRR, TLN1, MAD2L2, TRAPPC11, RTF2, POLR1H, STX5, TFIP11, NOP10, TNPO3, BMS1, CEBPZ, FEN1, GARS1, TMEM258, SEC61G, PFDN6, EP400,
RBMXL1, NUP43, SRRM1, SUPT16H, RPL38, PSTK, TOPBP1, PMF1, CHERP, GRWD1, GNL2, EXOSC2, ELP3, IK, TSPYL5, ACTR8, RRS1, KLC2, CPSF2, WDR70, NRF1, UPF2, NAPG, EXOSC4, WDR3,
RANGAP1, NOL6, SACM1L, RPL13, GPS1, MIS18A, PHB1, MIS18BP1, SKA3, WDR5, YKT6, CHORDC1, HMGCR, IPO7, HAUS6, FBXO5, CSTF1, CCNH, NVL, XRCC3, ZMAT5, YPEL5, SPC25, DDX42, DARS1,
PPIL2, CACTIN, EFTUD2, PPP1R10, PPA1, ALG14, RNF8, MMS19, RPL6, TERF2, LSM5, POLR2H, PABPC1, POLR3D, ILF3, TRAIP, KIN, TOP3A, ERCC2, MED17, SNUPN, ANAPC5, YARS2, DMAP1, UBE2C,
KRI1, LSG1, NAT10, PI4KA, RIOK2, DHX33, RAD51C, NOP16, KRABD5, SEPSECS, RPL37A, COPS3, SCFD1, USPL1, HNRNPL, RPS3A, IARS2, POLR3C, SNAPC4, H3C15, PPIE, TAF5, RBM28, ELP5, RPL15,
ST20-MTHFS, HSPD1, TBL3, ATP6V1E1, UBE2M, NOP14, PRPF3, CCT6A, NUBP2, HAUS3, POLR1E, KAT8, INTS7, TTC4, POLR2G, GRPEL1, RBM14, SNF8, UTP3, EIF6, PSMD1, DPH3, PPP1R8, YEATS4, DDX20,
RNMT, MPHOSPH10, BANP, PREB, PSMC2, FNTB, PSMC6, NDUFAB1, PPAN, LONP1, SPCS2, SHQ1, EIF4E, PCID2, TINF2, SPCS3, AFG3L2, TAF7, KAT5, ZC3H8, MIS12, FOSL1, RTCB, CCNB1, MED22,
PPARGC1B, IPO11, INTS8, PKM, PLK4, EIF3M, HAUS4, POLR2F, ELP6, RPS12, LARS1, NUBP1, THOC1, RPL34, GOSR2, XRCC5, PPP1R7, ACTR2, PAF1, PFN1, PDCD2, RPL36, ACTR6, TELO2, GPX4,
DIS3, EBNA1BP2, U2SURP, RPS5, VIRMA, GTF2E2, CENPH, SF3B6, NOP53, TBCC, GNB1L, PPP1R2, CENATAC, PGAM1, MCM3, OR5K2, DDX24, PFDN1, COG3, SMARCB1, VPS28, PSMG3, ZNF559, DSN1, BRD4,
ARF4, SEM1, NRDE2, RAD9A, EEF1G, ZNF574, NUP62, RNPS1, SYF2, TIPIN, NELFA, EXOSC7, ANKRD20A2P, EXOSC10, EMC3, RPA2, CCDC174, EIF4B, DHPS, EIF2B5, CLTC, PSMD8, NSMCE1, SEPHS2, RBM17,
TARDBP, PABPN1, GBF1, POTEG, AQP7, CCNK, SMNDC1, PLA2G10, GTF3C2, PRDX1, TPT1, NPAT, COPE, VRK1, CTR9, HAMP, RPP14, SDAD1, LSM4, NUP107, RFC4, ELP1, NUP88, MEPCE, EEFSEC,
MRPL21, KANSL3, COPS2, EIF2B4, BDP1, TUBGCP5, CCT5, MYH9, RRP7A, DDOST, SLC25A37, RPL17-C18orf32, TPRKB, ZNG1B, DDX51, TAF1D, NFYB, HMGN2, AFG2A, NGDN, GJA3, PDAP1, BRF1, ATP1A1, ZFP90,
RPTOR, GNL3, THOC3, PNKP, EWSR1, SMC6, CWC27, SDHAF2, EPN3, RIOK1, THOC5, VPS51, CHCHD1, SPDYE1, AFG2B, ESF1, FAM86B1, H2BC11, UBA52, RRP1, TAF2, UFM1, ESS2, PRPF40A, CDK11A,
PSMC1, RAD17, POLD2, LETM1, IPO13, NOL12, PSMC4, MYO1H, ILF2, AK6, RANBP2, METTL14, ZNF254, SLC35B1, EFL1, COPS8, DDX18, TOMM20, PPP1CA, DCTN3, ZNF407, TIMM9, LTV1, KCMF1, AGAP6,
SMG5, SRP68, TRAPPC5, CEP131, OR1J1, ARGLU1, NKAPD1, SNRNP40, CSNK2B, SRSF1, PSMD12, ATF4, HDAC3, TMED7, NBEAL1, KIF20A, SENP6, GOLGA6A, RARS1, DTYMK, NOB1, DHX16, TAF1B, SRCAP, CRKL,
DNAJC9, STX18, ZNF492, NBAS, SIN3A, RGPD6, TEX10, PPIL4, SASS6, ENO1, GMNN, BRAT1, SPDL1, ARRB1, C9orf78, FXN, RPN2, FARSA, CINP, ATP6V1C1, NRBP1, CHCHD4, WDR73, ETFB, RBBP4,
PPP1R11, RPL28, CSTF3, PFDN5, CRIPTO, RPS27, RBM48, GTF3C1, SART1, SRFBP1, ARFRP1, NOL11, ZNF382, CCAR1, GTF2H1, TTC1, MRPL33, HNRNPM, PTPN23, TSEN34, RAD51D, SUGT1, TSG101, BUD13, HSPE1-MOB4,
PPP2R2A, DNM2, CHMP5, NOP9, VPS41, ACTB, PTPN11, LSM11, MYBBP1A, RAC1, IFITM3, DYNLL1, PWP1, FGF10, ZNF676, BTF3, SNIP1, NUP98, ZCCHC9, YBX1, CENPT, LENG8, TAMM41, RPF2, USP39,
YPEL1, MCM3AP, RBM42, TSEN54, UBA5, METAP1, SFSWAP, YRDC, BCAR1, FIP1L1, RCL1, THG1L, DDX59, POP1, SRSF10, CCDC86, NOL8, RPS2, SRRT, ABCF1, MVD, PSMG1, MCMBP, HNRNPU, ZSCAN20,
RPAP2, RPS15, KDM8, LRRC37A3, E2F6, ELP2, PSMG2, MRE11, H2BC14, UTP6, EIF3F, DDX27, EIF3E, RNF14, ORC1, MRGBP, EIF4G1, SMC5, DENR, EIF5B, UBC, PDPK1, GTF2H3, SKA1, USP7,
UBAP1, NFRKB, E4F1, POLR1F, ARPC4, TMEM184A, CDC26, NCAPD2, SETD1A, UBE2L3, CDC40, OR4F4, MARS2, ARPC3, NFYC, H2BC13, PPP1CB, TXNL4B, LENG1, TUBA1B, DOHH, C19orf53, ELAC2, GALP, TGS1,
SUGP1, CCDC59, ANAPC13, INTS2, FAM25G, DDX11, SKP1, VMA12, NPIPA5, TPR, BCLAF1, STRN, TIMM44, PC, EXOSC3, H2BC4, MRPS21, GFER, EEF1B2, KDSR, GLE1, NCAPH, CHGA, RELA, SRPRB,
NUDC, ANAPC10, GTF2H4, PHAX, SKIC8, RPSA, PSD4, TPP2, NUP153, ATP5MF, CWF19L2, KNL1, TXNRD1, MED6, CCT7, NUCLEOLIN, NOLC1, CMTR1, RPL41, MED7, KRTAP5-7, RPLP1, LCMT1, PPRC1, UTP18,
TAF8, NUCB1, HAUS8, WDR7, EEF2KMT, HSP90B1, SEC16A, ALG1L1P, DR1, ASB4, RPAP3, HYPK, ZNF284, MKNK1, NDC1, ACTR10, C19orf25, CDK2, IL1R1, FMC1-LUC7L2, KANSL2, RBBP5, MLST8, WDR26, ISG20L2,
ZNHIT6, GTF3C6, CPSF6, SRF, GEMIN4, VPS13D, GMPPB, RPS7, MED21, UTP11, PGS1, EMC1, RPF1, MED18, DDX19B, NAA20, RPL7L1, DCTN1, DNAJA3, UPF1, ZCRB1, ZNF442, GTF2H2C, FBXO42, OR7A10,
DNM1L, RNF40, PTPA, NAA35, TUBB8, DDX6, ATP5F1B, DRAP1, OIP5, NOPCHAP1, MRPL49, PLEKHG3, TMED8, RNF4, BTF3L4, PSME1, ZC3H18, DNAAF10, UBIAD1, ATRIP, SURF6, OR7D4, TTF2, BOP1, ORC5,
KTI12, OSTC, TPI1, SYT1, USP37, METAP2, NOS1AP, TBCE, SCYL1, SUPV3L1, INTS6, REV3L, FTSJ3, PYM1, DHX36, CACNB3, EMC7, VPS18, SLC9B1, GEMIN7, LCE1C, OR2T4, PTCD3, TSEN2, USP8,
NHP2, CADM4, DLG1, 729574, YAE1, ACTR1B, CFL1, RRP15, METTL3, SKP2, ZNF236, STARD7, CFLAR, OR2T3, SUCO, UBE2D3, RPL36AL, OR2M3, AGAP5, ATP6V1H, YEATS2, RPE, KDM2A, CTNNBL1, ATP5F1E,
METTL1, NFATC2IP, OR8K1, PPP1R15B, GSTT2B, LAMTOR3, ATP6V1D, RBAK-RBAKDN, TGFB1I1, UTP23, ZNF728, TICAM2, ELL, TOE1, DNAJC8, MRPS27, YY1, POGZ, POLR1G, VMA22, SMARCA5, ALYREF, ARGFX, GTF2F2, NAA25,
THAP12, KANSL1, SLC22A25, CD2BP2, AKIRIN2, PPME1, MRPL38, TUBGCP6, EXOSC9, ZBTB17, H2BC6, MRPL53, OTOP1, MZT1, STIL, WSCD2, SLC7A6OS, ABCG1, AARS2, GABPA, DIMT1, CNN2, PIK3C3, ZW10, SPAG5,
TSFM, YJU2B, NBPF3, ZNF317, LAMTOR2, SLC35B2, CENPE, JMJD6, PNN, ATP5F1A, ELOB, HSCB, PPY, NUP155, HJURP, INO80, TARS2, NPIPA1, HIRA, SLC7A8, FAM32A, COX17, CBX1, LINC03124, CCDC9,
SEC62, TMED2, WDR24, CHMP1A, TUBA1A, ROMO1, TNNT2, PTK2, PRDM10, SRPRA, OR6F1, FLII, CWC25, EXOC7, NSMCE3, WDR33, MRTO4, DHX9, ABHD11, CFDP1, CTU2, UNC45A, EXOC3, PNPT1, GPR137,
UBE2S, BPTF, RNH1, ZNF273, CENPC, SDC1, MIOS, TIMM23, TIMM29, IPO9, HCRTR1, DSCR4, EIF3H, RNF20, ORC3, UBE2H, DCLRE1B, STAT5A, TTI2, XRCC2, NSMCE2, ZFP69B, ZDHHC17, GTF2H2, LSP1,
ZNG1E, CHMP7, COG2, WDR46, SRP19, MAT2A, OR8D1, GYS1, TERF1, ORC4, PAPOLA, KCNC3, GTF3C4, VPS4A, IFT70A, CYCS, SCAP, RPL29, SUPT4H1, DCTN4, MOCS3, TP53RK, URB2, MST1, SPATA31A6,
CHD4, CNOT1, PSMD9, TAF1A, THOC6, NSRP1, CHLSN, EIF3J, USP19, UTP25, NBPF11, SSB, ITGB7, OR1E2, ZNF468, NPHS1, DDX1, CUL3, CRLS1, RUMY2, POP4, CHTF8, NOL7, SYVN1, SAP130,
CNOT2, SRP9, POT1, RMI1, INTS14, RPP38, EHBP1L1, FOXM1, GPI, IFITM2, DERL2, TSC22D2, MAP4K2, NAA40, PYGM, PLAAT5, WDR25, CMKLR1, DDN, ESCO2, MRPL43, AHCYL1, TMX2, LURAP1L, LIN37,
HOXC10, TEN1, RTEL1, GSDMA, BRCA2, UQCRFS1, TRMT5, BUB1, UQCRC2, FIS1, PCNX3, TMEM82, PTBP1, ICE1, CCDC85B, LTBP3, SARNP, CS, MRPL10, GOLGA8K, NELFE, H2AC20, PRRC2A, MRPL16, IYD,
BAP1, NDUFS5, ERCC3, NUP54, LIN9, OR7A17, CMPK1, JUN, SULT1E1, POU5F1B, SARS2, LARP1, COX7C, EPC2, ZNF763, RTF1, GTF3C5, BTBD9, ESPN, MFN2, TTF1, VPS37C, MED28, GRAMD1A, CTAGE9,
ATP10B, GGT1, SMARCE1, H2AC12, CEACAM5, GLMN, IGSF5, ATP5F1D, FITM2, MED29, KPNA6, HGS, AHCY, DDX46, DDX52, H3-3B, BRMS1, SPDYC, NOTCH2NLA, PRELID3B, MYADM, PGD, CEP85, KIF14, SCAF1,
INS, OR4C6, EXOC4, OSBP, URM1, SINHCAF, VPS33A, KRT10, PSG8, VEZT, MCRS1, GCN1, PRODH, DEK, ELOA3BP, POP7, TSSK3, ELOVL1, CEP192, CFD, OR2T5, UROD, SRRM2, STON1-GTF2A1L, TRPV3,
RARRES2, RTRAF, SMUG1, MUS81, VPS72, RPS19BP1, FAF2, RHEB, SMARCA2, CYS1, RCOR2, PACS1, CFAP20, GPX5, DIDO1, PSMB1, HMGA1, MEPE, CKAP2, BRD2, FKBP3, AAMP, TMSB10, LRP5L, CDRT15P3,
MYD88, ATP5ME, LIMS1, PFDN4, NCOA4, UBXN4, EIF1, PPM1E, TUBB3, USP10, NOC2L, GARIN5A, KCNK7, SPECC1L, IGSF3, PRKRIP1, WBP1, LRRC37B, C11orf68, ZNF629, PDE4DIP, TNFAIP2, GOLGA8N, TM7SF2, PCDH1,
NPAS4, MRPL45, KCNK4, CLASRP, YPEL3, OR4D9, OR10Z1, RNF25, ZNRD2, PRPF18, LRRC32, XRN1, NELFCD, KCTD10, ST20, SNX32, SRRM4, CLSPN, TUBA3D, ALG8, PLEKHN1, SLC39A5, CNOT9, TFRC, SUMO2,
WNK1, WDTC1, CYFIP1, GANAB, KIFC2, ARPC2, BICDL2, PABPN1L, MRPL39, MRPS23, PNISR, DDTL, BCAS2, HMGB1, PPIH, HARS2, SLC25A3, H2AC4, SEC61B, PISD, TIPARP, MRPS12, CCDC6, IDH3A, MRPL4,
C1D, MTPAP, C1orf216, SDHD, OR1J4, CTC1, UBQLN4, EDC4, DDX21, POMP, C3orf38, PALB2, CSNK1A1, WBP1L, ZNF253, HOXD13, SMG7, CAP1, DBF4, PPIL1, TIMM13, EDAR, COX5A, RPL13A, MRPL57,
SCGB2A1, MANF, SEC63, RCC1L, BATF2
